CRCGN011_HEPG2_24H:E12
Homo sapiens, Harmonizome dataset Carcinogenome Chemical Perturbation Carcinogenicity Signatures

dibutyltin diacetate 1.26 um perturbation at 24 h in HEPG2 (Carcinogenome)

Set type: small molecule perturbation
Association: gene-small molecule perturbation associations by differential expression of gene following small molecule perturbation
Measurement: gene expression by L1000 assay

Increased expression (68):
- STK10 (serine/threonine kinase 10)
- ABHD6 (abhydrolase domain containing 6, acylglycerol lipase)
- CHMP6 (charged multivesicular body protein 6)
- ABCC5 (ATP binding cassette subfamily C member 5)
- UBQLN2 (ubiquilin 2)
- PNKP (polynucleotide kinase 3'-phosphatase)
- NOTCH1 (notch receptor 1)
- POLE2 (DNA polymerase epsilon 2, accessory subunit)
- C2CD2 (C2 calcium dependent domain containing 2)
- E2F2 (E2F transcription factor 2)
- CXCR4 (C-X-C motif chemokine receptor 4)
- NUDT9 (nudix hydrolase 9)
- HOXA10 (homeobox A10)
- FZD7 (frizzled class receptor 7)
- MOK (MOK protein kinase)
- JADE2 (jade family PHD finger 2)
- NFATC4 (nuclear factor of activated T cells 4)
- GPATCH8 (G-patch domain containing 8)
- CYCS (cytochrome c, somatic)
- FGF6 (fibroblast growth factor 6)
- VWA7 (von Willebrand factor A domain containing 7)
- LIPG (lipase G, endothelial type)
- GYG2 (glycogenin 2)
- GPC1 (glypican 1)
- POLG2 (DNA polymerase gamma 2, accessory subunit)
- GPER1 (G protein-coupled estrogen receptor 1)
- ACAA2 (acetyl-CoA acyltransferase 2)
- PFKFB1 (6-phosphofructo-2-kinase/fructose-2,6-biphosphatase 1)
- KCNQ4 (potassium voltage-gated channel subfamily Q member 4)
- CD244 (CD244 molecule)
- NYNRIN (NYN domain and retroviral integrase containing)
- TMEM135 (transmembrane protein 135)
- CLCN2 (chloride voltage-gated channel 2)
- EVL (Enah/Vasp-like)
- TSPYL2 (TSPY like 2)
- ACACB (acetyl-CoA carboxylase beta)
- MEP1B (meprin A subunit beta)
- HMOX1 (heme oxygenase 1)
- ADRA1D (adrenoceptor alpha 1D)
- TRMT9B (tRNA methyltransferase 9B (putative))
- EPHA3 (EPH receptor A3)
- LAMC3 (laminin subunit gamma 3)
- PLSCR3 (phospholipid scramblase 3)
- CPLANE2 (ciliogenesis and planar polarity effector complex subunit 2)
- SSUH2 (ssu-2 homolog)
- PROZ (protein Z, vitamin K dependent plasma glycoprotein)
- CASP10 (caspase 10)
- GGT5 (gamma-glutamyltransferase 5)
- NELL2 (neural EGFL like 2)
- AKR1D1 (aldo-keto reductase family 1 member D1)
- GUCA1B (guanylate cyclase activator 1B)
- KCNC4 (potassium voltage-gated channel subfamily C member 4)
- KCNE2 (potassium voltage-gated channel subfamily E regulatory subunit 2)
- KPLCE (KPRP N-terminal and LCE C-terminal like protein)
- DCHS2 (dachsous cadherin-related 2)
- IKBKE (inhibitor of nuclear factor kappa B kinase subunit epsilon)
- SLC66A3 (solute carrier family 66 member 3)
- FZD4 (frizzled class receptor 4)
- NKX2-2 (NK2 homeobox 2)
- JAM3 (junctional adhesion molecule 3)
- SLC18A3 (solute carrier family 18 member A3)
- ZIM2 (zinc finger imprinted 2)
- GPR4 (G protein-coupled receptor 4)
- ADRB3 (adrenoceptor beta 3)
- PAX3 (paired box 3)
- HOXA10-HOXA9 (HOXA10-HOXA9 readthrough)
- MMP17 (matrix metallopeptidase 17)
- DCC (DCC netrin 1 receptor)

Decreased expression (21):
PKIG, CCNB2, HSD17B11, COG2, DNM1L, CCNB1, LDHD, TRIB3, DNAJA3, SNX11, TLCD3A, SLC35F2, IPO13, CYREN, TSC22D1, GPN2, SNCA, TRAPPC6A, HIVEP1, TOR1A, PPP1R3C
